Gene list: CPC005 MCF7 6H-manumycin a-10.0
Species: Homo sapiens
Database: Enrichr library LINCS L1000 Chem Pert
Set type: genes differentially expressed after treatment with a drug or compound
Resource: https://clue.io/

Up-regulated or higher (141):
ECD COL8A2 ASAH1 CHAF1B DDX23 FOXC2 REG1CP GALR2 FNBP1 PPP1CC STXBP2 ELAC2 FAM149B1 CENPC CYP2W1 ADAM10 BCAN TRIM13 CHD1L SLC25A13 HSPH1 MPC2 COX16 AMT DGCR11
B3GALT1 ASB4 FBL ATRAID CLN3 CAPN11 HERC6 CCL25 ANXA2P1 GRK3 DICER1 CNTN1 ANKRD12 UBQLN2 HNF4G GTPBP1 CACNA1G ITGA4 SPACA9 ELAVL1 KXD1 ABCA1 HEMK1 NUSAP1 FOXRED2
SYNGR3 CCR3 ERLIN1 SMNDC1 MAIP1 H2AC11 PKP3 ASRGL1 RFC2 AKAP8L DDX4 CYLD KLHL21 JPT2 LYRM1 BNC2 GRN CENPI ERGIC3 CACNA1H ZNF586 MVB12B GRID2 ERG LOXL1
NREP EP300 IGHM CDH3 PRCP C2CD5 CBLL1 CCDC59 C11ORF48 ANKRD10 UBE2C BAP1 PPCDC AASS FBXL12 TJAP1 ATP6V1E1 ALDOB CD40 CCDC25 CYP2J2 GAPDH HSP90B1 C11orf71 SMC1A
CAPN7 SLC19A4P KRT12 BTN3A3 ZC3H7B SIRT3 CASKIN2 HOMER2 CLU DPYSL3 DCAF10 DDX18 SLC27A3 APOE MIA2 ESR1 ADCYAP1 PTK2B CRCP HSD17B11 CDHR1 BSPRY GPR22 CHRNA9 CDC40
CREBL2 EMILIN1 STIMATE AP2S1 BAG4 EML3 AMZ2 CFH CD81 SH3BP5 TMEM258 ANP32A DTL HDGFL3 RITA1 DPM2

Down-regulated or lower (78):
COPS8, ARL6IP4, PCM1, B4GALT7, CCDC40, KCNK15, ZNHIT2, GJD2, ZNHIT6, CTSE, CD164, ATP8B2, AFF1, HGS, ADD3, C1D, COPS7B, HBB, SPAG7, CRYZ, SBSPON, IGF2R, NOP14-AS1, CTSD, ATP2A3,
ZNF783, ATIC, MNAT1, TP53BP1, BCL6, MFNG, ADGRG1, CALD1, NPAS2, PRAMEF12, CTTN, DCPS, ALDOC, SLC38A6, GABBR2, USP14, PRAMEF11, ANO10, ACTR5, MYDGF, ADCY9, CLINT1, DCP1A, ZNF787, COPB2,
ZSCAN16, EGFR, QTMAN, HESX1, FN3K, AMELY, CCHCR1, CD3G, PRUNE1, GPD2, DYRK1B, LSM14A, ZSCAN12, ZNF451, HNRNPL, VCP, RETREG2, ARHGAP33, ZNHIT3, APRT, NRF1, ASMT, RAB31, ACOX1, GPR161,
ZNF79, CAPNS1, ATP6V0C
